Ampk Acetyl-Coa Bet Recruitment GSE127999 1
Mus musculus, Enrichr library RNAseq Automatic GEO Signatures Mouse

Study: GSE127999
Set type: genes differentially expressed between conditions of a GEO RNA-seq study

Up-regulated or higher (250):
Abhd15, Abtb1, Acp3, Actb, Actg1, Adipor2, AI413582, Akr7a5, Aldh2, Alox5, Alox5ap, Antkmt, Anxa1, Anxa2, Anxa5, Ap2s1, Arf6, Arhgdib, Arl6ip1, Asf1b, Atox1, Atp6v0b, Atp6v0c, Atp6v1f, Atp6v1g1,
Atraid, B2m, Bag1, Bbln, Blvrb, Bnip3l, Brd2, Bsg, C3, Calm1, Calr, Card19, Carhsp1, Ccnd3, Cd177, Cd63, Cd9, Cdk2ap2, Cdkn1a, Cdkn2d, Cebpb, Cebpd, Chil3, Cib1, Cish,
Cited2, Ckap4, Cnn2, Cox6a1, Creg1, Csf2rb, Cst3, Scp2, Ctsb, Ctsc, Ctsd, Ctsl, Cyb5a, Cyp11a1, Cystm1, Degs1, Dgat1, Dgat2, Dhrs7, Edem1, Edem2, Egfl7, Eif1, Elane, Emb,
Esd, Ethe1, Fcer1g, Fcor, Flna, Flot2, Fth1, Ftl1, Ftl1-ps1, Fuca1, G6pdx, Gabarap, Gale, Gclm, Glrx, Glul, Gm8797, Gm8814, Gpi1, Gpx1, Gpx4, Grcc10, Grina, Grn, Gsn,
Gstm1, Gsr, H1f0, H1f2, H2-D1, H2-K1, H2aj, H2ax, H2az1, H2az2, H2bc4, H3f3a, H3f3b, Hacd4, Hdc, HIST1H2AP, Hmgn2, Hmox1, Hnrnpab, Hpse, Hvcn1, Id1, Idh1, Ier2, Ier3,
Ifitm1, Ilk, Irf8, Itm2b, Klf6, Lamp2, Lars2, Lcn2, Ldhb, Lgals3, Lrpap1, Ly6e, Lyz2, Map1lc3a, Map1lc3b, Map2k4, Mapk13, Marchf2, Mcemp1, Mcpt8, Mettl26, Mgst1, Mgst2, Mgst3, Miga1,
Mpc1, Mpc2, Mpo, mt-Co2, mt-Cytb, Psap, Mvd, Myl12b, Myl6, Napsa, Naxe, Necap2, Nfe2, Nfkbia, Ngp, Nherf1, Npc2, Nqo1, Nrm, Nsmce4a, Nt5c3, Oaz1, Pgd, Pim2, Pkm,
Pla2g12a, Pnp, Ppia, Prdx1, Prdx5, Prr13, Prss16, Prtn3, Psen2, Ptgr1, Pttg1ip, Pygl, R3hdm4, Rab11a, Rab2a, Rabac1, Ramp1, Reep5, Rassf4, Rnf166, Rogdi, Rrm2, Rsrp1, S100a1, S100a10,
S100a11, S100a6, S100a8, S100a9, S1pr4, Sat1, Serpina3g, Sh3bgrl3, Shisa5, Sirt7, Slc61a1, Slfn2, Sod1, Sqor, Sri, Srxn1, Stard5, Stmn1, Stub1, Sun2, Susd3, Tagln2, Taldo1, Tcirg1, Tecr,
Tkt, Tmem127, Tmem50b, Tmsb10, Tmsb4x, Tprg1l, Tpst2, Trappc1, Trappc6a, Tspo, Tuba1a, Tuba1c, Tuba4a, Tubb4b, Txn1, Ubb, Ube2s, Ubl5, Ucp2, Vsir, Wbp1, Xbp1, Ypel3, Ypel5, Zfp36l1

Down-regulated or lower (250):
Eif5a Rpl6 Mcm3ap Mrpl19 Ly6k Tor3a Cnbp GM20390 Nfkb1 Slc19a1 Srm Thumpd1 Nagpa Timcc Hspa9 Nudc Isy1 Cdipt Nopchap1 Dkc1 Gusb Rpl23 Mrps18b Gm15500 C1qbp
Ino80e Nars1 Phb2 Wdr74 Gatm Tcp1 Rpl24 Mrpl15 Rps24 Hk3 Pwp1 Rpl19 Fastkd2 Hes6 Prmt5 Rps17 Galk1 Nifk Cfp Rpl18 Gstm2 Comt Gpn1 Ddx56 Eif3g
Rpl30 Rps5 Rps27l Lat2 Rpl3 Ccl9 Mrpl36 Hsp90aa1 Nhp2 Rpl37 Cacna1f Rrp7a Zmynd8 Fkbp11 Rack1 Tbrg4 Rsl1d1 Slpi Asns Mrps10 Ruvbl1 Pes1 Cdk4 Wdr12 Rpl36al
Tmem147 Rps23 Cacybp Polr2m Eif1a Wdr4 Lsm7 Vdac2 Llph Mif Slc25a12 Ahsa1 Rpl23a Yars1 Lyar Pa2g4 B4galnt1 Rpl35 Rpl18a Tmem40 Ruvbl2 Oaf Ubl4a Timm10 Lgals1
Rpf2 Fkbp1a Tomm5 Npm3 Rpl35a Ddx39a Rpl4 Nme4 Mrpl35 Thyn1 Ptpn7 Rps6 Hax1 Eif4ebp1 Mt1 Glipr1 Psph Ppid Srgn Snrpa1 Wdr43 Rps4x Rpl31 Nop16 Aen
Hsp90ab1 Npm1 Psat1 Cdkn2c Abhd11 Nsun2 Eef1g Mrpl12 Mcfd2 Elp6 Atp5mc1 Banf1 Rpl21 Gm10275 Eif2s2 Zfp706 Sting1 Rpsa Gapt Dok2 Cst7 Plpp5 Chlsn Gmfg Exosc5
Rps3a2 Tspan4 Selenoh Nop58 Serbp1 Prss57 Eif6 Plac8 Coq7 Hspd1 Jagn1 Rpn1 Fkbp4 Wdr18 Cct5 Gadd45gip1 Tomm20 Rpl17 Cd34 Samm50 Acy1 Cdk6 Grwd1 Nap1l1 Nucleolin
Ldha Aldh18a1 Noc4l Psmb10 Psmb8 Mrpl16 Nif3l1 Hmga1 H2-DMb1 Rpl13a Cmtm7 Mrpl17 Clec4e Ppp2r3c Wdr77 Nrros Tpm3-rs7 Chchd4 Ly6c2 Trem3 Utp4 Rps14 Rps18 Nop56 Phgdh
Retsat Cct7 Rpl27 Zbtb8os Exosc1 Rpl34 Set Shmt2 Cox10 Mrto4 Eif2s1 Emg1 Naa10 Tomm40 Ifngr1 Tspan32 Rrp15 Rps10 Iftap Tst Rps15 Hspa8 Rpl26 Mrps30 Psmc4
Prps1 Ranbp1 Dtnbp1 Bag2 Rps11 Psmc1 Spns1 Rps8 Ifi27 Rps7-ps3 Nop2 Ash2l Phb1 Pmm2 Tars1 Apex1 Rps16 Xpc Ran Hspe1 Nme1 Lmo2 Ppan Rps27a Dpagt1
